Organism: Homo sapiens
Source: Harmonizome dataset CMAP Signatures of Differentially Expressed Genes for Small Molecules
Set type: small molecule perturbation
Association: gene-small molecule associations by differential expression of gene following small molecule perturbation
Measurement: gene expression by microarray

Increased expression (100):
PPCS, RAB3GAP2, DCLRE1C, DYNC1LI1, FAM3A, PLEKHG3, BTBD2, MED13L, PIP, DCN, PCOTH, HLA-E, PRB1, GFOD2, RPS2, ZNF710, BMP8A, NDC80, COG5, CABIN1, TCIRG1, RRAGD, WDR18, MRPL33, RALGAPA1,
PNPLA6, EID1, LIN7C, EFNA1, MAP3K3, TRADD, VPS33B, CTTN, HECW1, VDR, ZFAND1, EHD1, DENND5A, H4C11, RALBP1, YME1L1, ATXN2, XPNPEP1, PIGV, MRC2, TFDP2, RPL31, CD19, GULP1, FOXRED2,
TRIM8, KHNYN, HPX, PLEKHM2, TTLL4, N4BP2L2, CD44, PIN1, MRPS31, ZC3H12A, SUPT6H, SF3A2, GPN3, RBM5, ADAM22, LINC00574, PLGRKT, ICA1, DHPS, BCL9, PPFIBP1, SERINC5, BRINP3, B4GALT7, EMC1,
NADK, PPFIA3, PMEPA1, YLPM1, SEC23B, PI4KB, NMT1, SEZ6L, ATG13, YWHAQ, RLN2, HIGD1A, ZNF500, TMEM127, SHTN1, WWOX, C1D, ARRB2, IDH3G, RRAS, NUCB2, INTS15, SFI1, DYRK4, ZNF117

Decreased expression (99):
- MAPK10 (mitogen-activated protein kinase 10)
- PICK1 (protein interacting with PRKCA 1)
- CEACAM4 (CEA cell adhesion molecule 4)
- NMNAT2 (nicotinamide nucleotide adenylyltransferase 2)
- IRF2 (interferon regulatory factor 2)
- CCDC170 (coiled-coil domain containing 170)
- GSTP1 (glutathione S-transferase pi 1)
- ARRB1 (arrestin beta 1)
- CHST5 (carbohydrate sulfotransferase 5)
- ADAM15 (ADAM metallopeptidase domain 15)
- GRIN2A (glutamate ionotropic receptor NMDA type subunit 2A)
- CTC1 (CST telomere replication complex component 1)
- RDH8 (retinol dehydrogenase 8)
- KRT32 (keratin 32)
- GALR3 (galanin receptor 3)
- GPRC5C (G protein-coupled receptor class C group 5 member C)
- SLC30A1 (solute carrier family 30 member 1)
- NXPH3 (neurexophilin 3)
- SPRY1 (sprouty RTK signaling antagonist 1)
- ZFP36 (ZFP36 zinc finger CCCH-type)
- KLF15 (KLF transcription factor 15)
- SNAPC2 (small nuclear RNA activating complex polypeptide 2)
- TP53TG5 (TP53 target 5)
- KCNJ14 (potassium inwardly rectifying channel subfamily J member 14)
- SULT1B1 (sulfotransferase family 1B member 1)
- PANX1 (pannexin 1)
- CHRM4 (cholinergic receptor muscarinic 4)
- PDE8B (phosphodiesterase 8B)
- LGALS13 (galectin 13)
- RNF39 (ring finger protein 39)
- TMEM39B (transmembrane protein 39B)
- CLCN6 (Cl-/H+ antiporter 6)
- AUH (AU RNA binding methylglutaconyl-CoA hydratase)
- NLK (nemo like kinase)
- ITIH2 (inter-alpha-trypsin inhibitor heavy chain 2)
- MOCS3 (molybdenum cofactor synthesis 3)
- GARRE1 (granule associated Rac and RHOG effector 1)
- VWA1 (von Willebrand factor A domain containing 1)
- TOM1 (target of myb1 membrane trafficking protein)
- CRYAB (crystallin alpha B)
- PRPH2 (peripherin 2)
- ICE2 (interactor of little elongation complex ELL subunit 2)
- CHD2 (chromodomain helicase DNA binding protein 2)
- SELP (selectin P)
- ARSA (arylsulfatase A)
- CLXN (calaxin)
- SLC12A5 (solute carrier family 12 member 5)
- CTNNBIP1 (catenin beta interacting protein 1)
- ACVR2B (activin A receptor type 2B)
- BCL2L14 (BCL2 like 14)
- POU4F2 (POU class 4 homeobox 2)
- KLF7 (KLF transcription factor 7)
- TUBA3C (tubulin alpha 3c)
- SLC5A1 (solute carrier family 5 member 1)
- PTPRT (protein tyrosine phosphatase receptor type T)
- ADAM23 (ADAM metallopeptidase domain 23)
- POM121 (POM121 transmembrane nucleoporin)
- DECR2 (2,4-dienoyl-CoA reductase 2)
- HSF2BP (heat shock transcription factor 2 binding protein)
- PCDHB6 (protocadherin beta 6)
- CNTN1 (contactin 1)
- ZIC1 (Zic family zinc finger 1)
- CFAP70 (cilia and flagella associated protein 70)
- GABRQ (gamma-aminobutyric acid type A receptor subunit theta)
- MINDY1 (MINDY lysine 48 deubiquitinase 1)
- PGC (progastricsin)
- CAPG (capping actin protein, gelsolin like)
- IDO1 (indoleamine 2,3-dioxygenase 1)
- GLTP (glycolipid transfer protein)
- TGFBI (transforming growth factor beta induced)
- STARD13 (StAR related lipid transfer domain containing 13)
- CA5A (carbonic anhydrase 5A)
- UCP1 (uncoupling protein 1)
- MCHR1 (melanin concentrating hormone receptor 1)
- PSG4 (pregnancy specific beta-1-glycoprotein 4)
- CLEC10A (C-type lectin domain containing 10A)
- CCZ1 (CCZ1 vacuolar protein trafficking and biogenesis associated)
- HOXA4 (homeobox A4)
- CDH3 (cadherin 3)
- VPS35L (VPS35 endosomal protein sorting factor like)
- AXIN1 (axin 1)
- DSCAM (DS cell adhesion molecule)
- PLAC1 (placenta associated 1)
- CRBN (cereblon)
- APCS (amyloid P component, serum)
- ADORA3 (adenosine A3 receptor)
- TRAV8-3 (T cell receptor alpha variable 8-3)
- PARG (poly(ADP-ribose) glycohydrolase)
- EPX (eosinophil peroxidase)
- KLK8 (kallikrein related peptidase 8)
- TGFBRAP1 (transforming growth factor beta receptor associated protein 1)
- GPR157 (G protein-coupled receptor 157)
- METTL2B (methyltransferase 2B, tRNA N3-cytidine)
- QTRT1 (queuine tRNA-ribosyltransferase catalytic subunit 1)
- CD82 (CD82 molecule)
- CTDP1 (CTD phosphatase 1)
- TUBA4B (tubulin alpha 4b)
- CXCL10 (C-X-C motif chemokine ligand 10)
- BAHD1 (bromo adjacent homology domain containing 1)

Set: iloprost-427
